Organism: Homo sapiens
Source: Harmonizome dataset Tahoe Therapeutics Tahoe 100M Perturbation Atlas
Set type: drug perturbation
Association: gene-drug perturbation associations by differential expression of gene following drug perturbation
Measurement: gene expression by RNA-seq

Increased expression (100):
- HSP90AA1 (heat shock protein 90 alpha family class A member 1)
- COL5A2 (collagen type V alpha 2 chain)
- STAT1 (signal transducer and activator of transcription 1)
- ZNF608 (zinc finger protein 608)
- HSP90AB1 (heat shock protein 90 alpha family class B member 1)
- SEMA3D (semaphorin 3D)
- EIF2AK2 (eukaryotic translation initiation factor 2 alpha kinase 2)
- RBPJ (recombination signal binding protein for immunoglobulin kappa J region)
- ADGRG6 (adhesion G protein-coupled receptor G6)
- USP9X (ubiquitin specific peptidase 9 X-linked)
- WSB1 (WD repeat and SOCS box containing 1)
- EEF2 (eukaryotic translation elongation factor 2)
- MKI67 (marker of proliferation Ki-67)
- JMJD1C (jumonji domain containing 1C)
- SYNE2 (spectrin repeat containing nuclear envelope protein 2)
- PRRC2C (proline rich coiled-coil 2C)
- ZFP36L1 (ZFP36 like 1 zinc finger CCCH-type)
- SOX5 (SRY-box transcription factor 5)
- HNRNPA2B1 (heterogeneous nuclear ribonucleoprotein A2/B1)
- DNAJC5 (DnaJ heat shock protein family (Hsp40) member C5)
- NPM1 (nucleophosmin 1)
- NAP1L1 (nucleosome assembly protein 1 like 1)
- RPS4X (ribosomal protein S4 X-linked)
- KIF5B (kinesin family member 5B)
- DST (dystonin)
- HNRNPU (heterogeneous nuclear ribonucleoprotein U)
- OGA (O-GlcNAcase)
- TOX (thymocyte selection associated high mobility group box)
- TOP2A (DNA topoisomerase II alpha)
- RPS3 (ribosomal protein S3)
- CENPF (centromere protein F)
- SMC1A (structural maintenance of chromosomes 1A)
- NALF1 (NALCN channel auxiliary factor 1)
- HNRNPA1 (heterogeneous nuclear ribonucleoprotein A1)
- ARID2 (AT-rich interaction domain 2)
- XPO1 (exportin 1)
- KDM3A (lysine demethylase 3A)
- HNRNPR (heterogeneous nuclear ribonucleoprotein R)
- NR4A3 (nuclear receptor subfamily 4 group A member 3)
- PCBP2 (poly(rC) binding protein 2)
- TPR (translocated promoter region, nuclear basket protein)
- BNIP3 (BCL2 interacting protein 3)
- UBR5 (ubiquitin protein ligase E3 component n-recognin 5)
- RPS2 (ribosomal protein S2)
- SRRM2 (serine/arginine repetitive matrix 2)
- PTMA (prothymosin alpha)
- P4HA1 (prolyl 4-hydroxylase subunit alpha 1)
- SRRM1 (serine and arginine repetitive matrix 1)
- RPS12 (ribosomal protein S12)
- YBX1 (Y-box binding protein 1)
- EIF3A (eukaryotic translation initiation factor 3 subunit A)
- CCDC88A (coiled-coil and HOOK domain protein 88A)
- TPI1 (triosephosphate isomerase 1)
- PDE4D (phosphodiesterase 4D)
- BRWD3 (bromodomain and WD repeat domain containing 3)
- ZNF638 (zinc finger protein 638)
- ZNF292 (zinc finger protein 292)
- TOP2B (DNA topoisomerase II beta)
- ADAR (adenosine deaminase RNA specific)
- PNN (pinin, desmosome associated protein)
- VCL (vinculin)
- IFI6 (interferon alpha inducible protein 6)
- WLS (Wnt ligand secretion mediator)
- ARL6IP1 (ARL6 interacting reticulophagy regulator 1)
- RPL12 (ribosomal protein L12)
- BNC2 (basonuclin zinc finger protein 2)
- MATR3 (matrin 3)
- PPP1R15A (protein phosphatase 1 regulatory subunit 15A)
- KMT2C (lysine methyltransferase 2C)
- GBE1 (1,4-alpha-glucan branching enzyme 1)
- SON (SON DNA and RNA binding protein)
- NFIA (nuclear factor I A)
- DNAJC1 (DnaJ heat shock protein family (Hsp40) member C1)
- HOMER1 (homer scaffold protein 1)
- LUC7L3 (LUC7 like 3 pre-mRNA splicing factor)
- BCLAF1 (BCL2 associated transcription factor 1)
- NIPBL (NIPBL cohesin loading factor)
- ANKRD36 (ankyrin repeat domain 36)
- HNRNPH1 (heterogeneous nuclear ribonucleoprotein H1)
- DDX5 (DEAD-box helicase 5)
- SEMA3C (semaphorin 3C)
- KDM1A (lysine demethylase 1A)
- EGLN1 (egl-9 family hypoxia inducible factor 1)
- SPTBN1 (spectrin beta, non-erythrocytic 1)
- MLLT10 (MLLT10 histone lysine methyltransferase DOT1L cofactor)
- CSDE1 (cold shock domain containing E1)
- GJA1 (gap junction protein alpha 1)
- SHROOM3 (shroom family member 3)
- SUPT16H (SPT16 homolog, facilitates chromatin remodeling subunit)
- NR2F1 (nuclear receptor subfamily 2 group F member 1)
- ATP5F1E (ATP synthase F1 subunit epsilon)
- SOX4 (SRY-box transcription factor 4)
- ANKRD12 (ankyrin repeat domain 12)
- DYNC2H1 (dynein cytoplasmic 2 heavy chain 1)
- HNRNPM (heterogeneous nuclear ribonucleoprotein M)
- RACK1 (receptor for activated C kinase 1)
- ENO1 (enolase 1)
- FAM162A (family with sequence similarity 162 member A)
- MACF1 (microtubule actin crosslinking factor 1)
- PGK1 (phosphoglycerate kinase 1)

Decreased expression (100):
- GAPDH (glyceraldehyde-3-phosphate dehydrogenase)
- ACTG1 (actin gamma 1)
- SLIT2 (slit guidance ligand 2)
- NPAS3 (neuronal PAS domain protein 3)
- CTNNA3 (catenin alpha 3)
- HSP90B1 (heat shock protein 90 beta family member 1)
- SCD (stearoyl-CoA desaturase)
- HSPA5 (heat shock protein family A (Hsp70) member 5)
- TENM3 (teneurin transmembrane protein 3)
- ERBB4 (erb-b2 receptor tyrosine kinase 4)
- RPS11 (ribosomal protein S11)
- RCC1 (regulator of chromosome condensation 1)
- IMMP2L (inner mitochondrial membrane peptidase subunit 2)
- RPS25 (ribosomal protein S25)
- BACH2 (BACH transcriptional regulator 2)
- RAD51B (RAD51 paralog B)
- IARS1 (isoleucyl-tRNA synthetase 1)
- PABPC1 (poly(A) binding protein cytoplasmic 1)
- RPL31 (ribosomal protein L31)
- RPS29 (ribosomal protein S29)
- MTHFD1L (methylenetetrahydrofolate dehydrogenase (NADP+ dependent) 1 like)
- CTNNA2 (catenin alpha 2)
- DENND1A (DENN domain containing 1A)
- SMYD3 (SET and MYND domain containing 3)
- TRIO (trio Rho guanine nucleotide exchange factor)
- ARHGAP32 (Rho GTPase activating protein 32)
- AGAP1 (ArfGAP with GTPase domain, ankyrin repeat and PH domain 1)
- RPS13 (ribosomal protein S13)
- OSBPL10 (oxysterol binding protein like 10)
- RPS24 (ribosomal protein S24)
- HMGA1 (high mobility group AT-hook 1)
- RPS23 (ribosomal protein S23)
- RPL38 (ribosomal protein L38)
- ATP9A (ATPase phospholipid transporting 9A)
- LRPPRC (leucine rich pentatricopeptide repeat containing)
- P4HB (prolyl 4-hydroxylase subunit beta)
- UBE2E2 (ubiquitin conjugating enzyme E2 E2)
- KPNB1 (karyopherin subunit beta 1)
- MSH4 (mutS homolog 4)
- RPL27A (ribosomal protein L27a)
- FUS (FUS DNA/RNA binding protein)
- TBC1D22A (TBC1 domain family member 22A)
- RPL8 (ribosomal protein L8)
- PTPRG (protein tyrosine phosphatase receptor type G)
- MCTP1 (multiple C2 and transmembrane domain containing 1)
- ZCCHC7 (zinc finger CCHC-type containing 7)
- ATP5F1B (ATP synthase F1 subunit beta)
- RPLP2 (ribosomal protein lateral stalk subunit P2)
- TAS2R14 (taste 2 receptor member 14)
- RPTOR (regulatory associated protein of MTOR complex 1)
- EIF3H (eukaryotic translation initiation factor 3 subunit H)
- CALU (calumenin)
- PTK2 (protein tyrosine kinase 2)
- ACACA (acetyl-CoA carboxylase alpha)
- RPS15 (ribosomal protein S15)
- LIMS1 (LIM zinc finger domain containing 1)
- CADM2 (cell adhesion molecule 2)
- FASN (fatty acid synthase)
- RPS10 (ribosomal protein S10)
- METTL2B (methyltransferase 2B, tRNA N3-cytidine)
- HNRNPK (heterogeneous nuclear ribonucleoprotein K)
- ASH1L (ASH1 like histone lysine methyltransferase)
- PARD3 (par-3 family cell polarity regulator)
- DIAPH2 (diaphanous related formin 2)
- RPL7A (ribosomal protein L7a)
- NR5A2 (nuclear receptor subfamily 5 group A member 2)
- RPS6 (ribosomal protein S6)
- VIM (vimentin)
- TPT1 (tumor protein, translationally-controlled 1)
- RPL13A (ribosomal protein L13a)
- FBL (fibrillarin rRNA 2'-O-methyltransferase)
- TRAF3 (TNF receptor associated factor 3)
- TRPM7 (transient receptor potential cation channel subfamily M member 7)
- TRAP1 (TNF receptor associated protein 1)
- CCDC138 (coiled-coil domain containing 138)
- EMP1 (epithelial membrane protein 1)
- UBE2V1 (ubiquitin conjugating enzyme E2 V1)
- AFG2A (AAA ATPase AFG2A)
- VTI1A (vesicle transport through interaction with t-SNAREs 1A)
- EIF4G3 (eukaryotic translation initiation factor 4 gamma 3)
- GNAS (GNAS complex locus)
- NEBL (nebulette)
- RPLP1 (ribosomal protein lateral stalk subunit P1)
- HMGB1 (high mobility group box 1)
- RFC3 (replication factor C subunit 3)
- CASK (calcium/calmodulin dependent serine protein kinase)
- SMARCA4 (SWI/SNF related BAF chromatin remodeling complex subunit ATPase 4)
- NAA15 (N-alpha-acetyltransferase 15, NatA auxiliary subunit)
- AEBP2 (AE binding protein 2)
- TTC28 (tetratricopeptide repeat domain 28)
- KIAA1671 (KIAA1671)
- BIRC6 (baculoviral IAP repeat containing 6)
- TMEM178B (transmembrane protein 178B)
- CCSER1 (coiled-coil serine rich protein 1)
- EIF2S3 (eukaryotic translation initiation factor 2 subunit gamma)
- RPS8 (ribosomal protein S8)
- RPS20 (ribosomal protein S20)
- CMSS1 (cms1 ribosomal small subunit homolog)
- FAM193A (family with sequence similarity 193 member A)
- ARMH4 (armadillo like helical domain containing 4)

Gene set: Fluvoxamine (maleate)_C-33 A
Fluvoxamine (maleate) perturbation in C-33 A cell line (Tahoe Therapeutics)
